# XBP1 OE MOUSE GSE46178 CREEDSID GENE 300 UP

Organism: Mus musculus (genes given as human orthologs)
Source: ChEA3 benchmark signatures
Content: genes that go up after a single transcription factor is knocked out, knocked down or overexpressed (GEO study)

Genes (275):
AAMP, ADAM9, ADSS2, ALDH9A1, ANGPTL4, ANXA8, AP2M1, ARF4, ARFGAP3, ARHGDIB, ARL6IP5, ARMCX3, ARPC1B, ARPC3, ATOX1, BCAT1, BUD31, C3, CALR, CALU, CCDC127, CCL2, CCN5, CD14, CD68,
CDIPT, CDK2AP2, CHMP5, CLINT1, CLPTM1L, CMAS, COL1A2, COPA, COPB1, COPB2, COPE, CRELD2, CTSL, CXCL12, DAD1, DDOST, DERL1, DMKN, DNAJB11, DNAJB9, DNAJC3, DYNLL1, EBP, EDEM2, EDEM3,
EEF1A1, EEF1B2, EEF1G, EFEMP2, EIF3B, EIF3G, EIF4A3, EIF5A, EIF6, EMB, EMC3, EMC7, EMILIN1, EREG, ERH, ERO1A, ERP29, ERP44, ESYT1, FAM162A, FAU, FKBP10, FKBP2, FYRD1, GABARAP,
GABARAPL2, GAPDH, GLRX, GNS, GOLGA7, GORASP2, GPR108, GPR180, GSTM2, GSTP1, HARS1, HAX1, HDLBP, HERPUD1, HMOX1, HOXA1, HP, HSP90B1, HSPA5, IER3, IFRD1, IK, IL6ST, ISG20, ITM2C,
KARS1, KDELR3, LCN2, LGALSL, LGMN, LMAN1, LMAN2, LOX, LPIN3, LRG1, LRRC59, MAGOH, MAGT1, MAN2A1, MANF, MCFD2, MGAT2, MIA3, MIEN1, MMADHC, MOGS, MRPS12, MRPS18B, MT1A, MT2A,
NARS1, NDUFA1, NELFE, NFXL1, NME1, NME2, NOP10, NUCB1, NUCB2, NUPR1, OAT, ODC1, OS9, OSBP, OSMR, OSTC, P3H4, P4HB, PDIA3, PDIA4, PDIA5, PDIA6, PDPN, PEBP1, PGK1,
PHF5A, PNP, POLD4, POLR2G, PPIB, PRAF2, PRDX5, PRDX6, PREB, PRG4, PRKCSH, PROCR, PRPS1, PRR13, PSENEN, PSMA5, PSMD14, PTX3, PVR, RABAC1, RACK1, RARRES2, RARS1, RNF181, RNF5,
RNH1, RPL10, RPL27A, RPL36AL, RPL38, RPL4, RPL7A, RPLP0, RPLP2, RPN1, RPN2, RPS21, RPS23, RPS25, RPS3, RPS5, RRBP1, RRM2, RWDD4, SAR1A, SARAF, SDF2, SDF2L1, SEC11A, SEC11C,
SEC23B, SEC24D, SEC61A1, SEC61B, SEC61G, SELENOF, SELENOK, SELENOM, SELENOS, SERP1, SERPINE1, SERPINH1, SGK1, SLC16A1, SLC30A5, SLC35B1, SLC38A10, SLC39A7, SLC3A2, SLPI, SMIM14, SNAP47, SNU13, SNW1, SNX17,
SNX3, SPCS1, SPCS2, SPCS3, SPP1, SQSTM1, SRM, SRP14, SRP19, SRP68, SRP9, SRPRA, SRPRB, SRSF5, SSR1, SSR2, SSR3, SSR4, STT3A, SUCLG1, SURF1, SURF4, SYVN1, TCEAL8, TCEAL9,
TFG, TIMP1, TM4SF1, TM9SF3, TMBIM4, TMED2, TMED3, TMED9, TMEM176B, TMEM208, TMEM45A, TSC22D1, TSLIG3A, TXNDC17, TXNDC5, UBA5, UBA52, USO1, VCP, VKORC1, WFS1, XDH, YIF1A, YIPF5, ZMPSTE24
